# CPC006 HT115 6H-BRD-K92980438-160.0

Organism: Homo sapiens
Source: Enrichr library LINCS L1000 Chem Pert
Set type: genes differentially expressed after treatment with a drug or compound
Resource: https://clue.io/

Up-regulated or higher (82):
- ABI2 (abl interactor 2)
- ACO2 (aconitase 2)
- ACSL5 (acyl-CoA synthetase long chain family member 5)
- ADAMTS2 (ADAM metallopeptidase with thrombospondin type 1 motif 2)
- AKAP13 (A-kinase anchoring protein 13)
- ALCAM (activated leukocyte cell adhesion molecule)
- ALDH1A2 (aldehyde dehydrogenase 1 family member A2)
- ALDH3A2 (aldehyde dehydrogenase 3 family member A2)
- ALPG (alkaline phosphatase, germ cell)
- ANAPC5 (anaphase promoting complex subunit 5)
- ANGPT2 (angiopoietin 2)
- ANK2 (ankyrin 2)
- ARHGAP28 (Rho GTPase activating protein 28)
- ARHGAP35 (Rho GTPase activating protein 35)
- ASF1A (anti-silencing function 1A histone chaperone)
- ASGR2 (asialoglycoprotein receptor 2)
- ASMT (acetylserotonin O-methyltransferase)
- ATAD2 (ATPase family AAA domain containing 2)
- ATG13 (autophagy related 13)
- ATP2A3 (ATPase sarcoplasmic/endoplasmic reticulum Ca2+ transporting 3)
- ATP6V0A1 (ATPase H+ transporting V0 subunit a1)
- ATP8B2 (ATPase phospholipid transporting 8B2)
- ATP9B (ATPase phospholipid transporting 9B)
- BABAM2 (BRISC and BRCA1 A complex member 2)
- BAZ2A (bromodomain adjacent to zinc finger domain 2A)
- BCLAF1 (BCL2 associated transcription factor 1)
- BRCA2 (BRCA2 DNA repair associated)
- BUB1 (BUB1 mitotic checkpoint serine/threonine kinase)
- CBLB (Cbl proto-oncogene B)
- CCR1 (C-C motif chemokine receptor 1)
- CD247 (CD247 molecule)
- CDK10 (cyclin dependent kinase 10)
- CDK16 (cyclin dependent kinase 16)
- CDKN1B (cyclin dependent kinase inhibitor 1B)
- CDKN1C (cyclin dependent kinase inhibitor 1C)
- CENPN (centromere protein N)
- CHRD (chordin)
- COPE (coat protein complex I subunit epsilon)
- DBP (D-box binding PAR bZIP transcription factor)
- DDX19A (DEAD-box helicase 19A)
- ENTPD4 (ectonucleoside triphosphate diphosphohydrolase 4)
- FBXW10B (F-box and WD repeat domain containing 10B)
- FPGS (folylpolyglutamate synthase)
- FZD1 (frizzled class receptor 1)
- GGCX (gamma-glutamyl carboxylase)
- GLP2R (glucagon like peptide 2 receptor)
- GOLPH3 (golgi phosphoprotein 3)
- GORASP2 (golgi reassembly stacking protein 2)
- HDGFL3 (HDGF like 3)
- IFNA2 (interferon alpha 2)
- IGF2R (insulin like growth factor 2 receptor)
- IGHA1 (immunoglobulin heavy constant alpha 1)
- IL22RA1 (interleukin 22 receptor subunit alpha 1)
- IMPDH1 (inosine monophosphate dehydrogenase 1)
- IREB2 (iron responsive element binding protein 2)
- ISG20L2 (interferon stimulated exonuclease gene 20 like 2)
- ITGB5 (integrin subunit beta 5)
- KCNK10 (potassium two pore domain channel subfamily K member 10)
- KCNK5 (potassium two pore domain channel subfamily K member 5)
- KDSR (3-ketodihydrosphingosine reductase)
- KNG1 (kininogen 1)
- LHX1 (LIM homeobox 1)
- LILRB3 (leukocyte immunoglobulin like receptor B3)
- MKNK1 (MAPK interacting serine/threonine kinase 1)
- NPM1 (nucleophosmin 1)
- NPR2 (natriuretic peptide receptor 2)
- NPRL3 (NPR3 like, GATOR1 complex subunit)
- NRG1 (neuregulin 1)
- NRP2 (neuropilin 2)
- NTRK2 (neurotrophic receptor tyrosine kinase 2)
- OR2W1 (olfactory receptor family 2 subfamily W member 1)
- PDE4DIP (phosphodiesterase 4D interacting protein)
- PMAIP1 (phorbol-12-myristate-13-acetate-induced protein 1)
- POLDIP3 (DNA polymerase delta interacting protein 3)
- PPIA (peptidylprolyl isomerase A)
- PTPN21 (protein tyrosine phosphatase non-receptor type 21)
- SHTN1 (shootin 1)
- SNTB2 (syntrophin beta 2)
- SOS2 (SOS Ras/Rho guanine nucleotide exchange factor 2)
- TG (thyroglobulin)
- TPSB2 (tryptase beta 2)
- VIPAS39 (VPS33B interacting protein, apical-basolateral polarity regulator, spe-39 homolog)

Down-regulated or lower (119):
- ABCA5 (ATP binding cassette subfamily A member 5)
- ABCA6 (ATP binding cassette subfamily A member 6)
- ABHD17A (abhydrolase domain containing 17A, depalmitoylase)
- ABHD6 (abhydrolase domain containing 6, acylglycerol lipase)
- AGRN (agrin)
- AK2 (adenylate kinase 2)
- AKR1C1 (aldo-keto reductase family 1 member C1)
- ALX3 (ALX homeobox 3)
- APMAP (adipocyte plasma membrane associated protein)
- APOBEC1 (apolipoprotein B mRNA editing enzyme catalytic subunit 1)
- ARID4B (AT-rich interaction domain 4B)
- ARL4C (ARF like GTPase 4C)
- ASIC2 (acid sensing ion channel subunit 2)
- ASRGL1 (asparaginase and isoaspartyl peptidase 1)
- ASS1 (argininosuccinate synthase 1)
- ATP5F1D (ATP synthase F1 subunit delta)
- BATF (basic leucine zipper ATF-like transcription factor)
- BEX4 (brain expressed X-linked 4)
- BRCA1 (BRCA1 DNA repair associated)
- BZW1 (basic leucine zipper and W2 domains 1)
- C10orf95 (chromosome 10 open reading frame 95)
- C2 (complement C2)
- CADM1 (cell adhesion molecule 1)
- CALHM2 (calcium homeostasis modulator family member 2)
- CAPN9 (calpain 9)
- CASKIN2 (CASK interacting protein 2)
- CCL17 (C-C motif chemokine ligand 17)
- CCL5 (C-C motif chemokine ligand 5)
- CDC14B (cell division cycle 14B)
- CDC23 (cell division cycle 23)
- CDC5L (cell division cycle 5 like)
- CDH3 (cadherin 3)
- CDK7 (cyclin dependent kinase 7)
- CENPS (centromere protein S)
- CFLAR (CASP8 and FADD like apoptosis regulator)
- CHEK1 (checkpoint kinase 1)
- CRK (CRK proto-oncogene, adaptor protein)
- CTF1 (cardiotrophin 1)
- CTNNAL1 (catenin alpha like 1)
- CUX1 (cut like homeobox 1)
- CUX2 (cut like homeobox 2)
- DARS1 (aspartyl-tRNA synthetase 1)
- DDR1 (discoidin domain receptor tyrosine kinase 1)
- DDX5 (DEAD-box helicase 5)
- DHRS2 (dehydrogenase/reductase 2)
- DMP1 (dentin matrix acidic phosphoprotein 1)
- DMPK (DM1 protein kinase)
- DNAJC12 (DnaJ heat shock protein family (Hsp40) member C12)
- DPYD (dihydropyrimidine dehydrogenase)
- DSG2 (desmoglein 2)
- EBLN2 (endogenous Bornavirus like nucleoprotein 2)
- EHMT1 (euchromatic histone lysine methyltransferase 1)
- EIF1 (eukaryotic translation initiation factor 1)
- EIF1AX (eukaryotic translation initiation factor 1A X-linked)
- EIF2AK1 (eukaryotic translation initiation factor 2 alpha kinase 1)
- ENPP1 (ectonucleotide pyrophosphatase/phosphodiesterase 1)
- FBXL5 (F-box and leucine rich repeat protein 5)
- FBXO9 (F-box protein 9)
- FGF18 (fibroblast growth factor 18)
- FKBP14 (FKBP prolyl isomerase 14)
- FRZB (frizzled related protein)
- FSD1 (fibronectin type III and SPRY domain containing 1)
- GALE (UDP-galactose-4-epimerase)
- GDF10 (growth differentiation factor 10)
- GNB1L (G protein subunit beta 1 like)
- GOSR2 (golgi SNAP receptor complex member 2)
- GRIA4 (glutamate ionotropic receptor AMPA type subunit 4)
- GRIN1 (glutamate ionotropic receptor NMDA type subunit 1)
- GTF3C2 (general transcription factor IIIC subunit 2)
- GYPB (glycophorin B (MNS blood group))
- HERC2P3 (HERC2 pseudogene 3)
- HNF4A (hepatocyte nuclear factor 4 alpha)
- HNRNPH2 (heterogeneous nuclear ribonucleoprotein H2)
- HTR2C (5-hydroxytryptamine receptor 2C)
- HTR3A (5-hydroxytryptamine receptor 3A)
- IGF2BP2 (insulin like growth factor 2 mRNA binding protein 2)
- ISYNA1 (inositol-3-phosphate synthase 1)
- ITCH (itchy E3 ubiquitin protein ligase)
- ITGA5 (integrin subunit alpha 5)
- KIAA0509
- LDAH (lipid droplet associated hydrolase)
- LHFPL6 (LHFPL tetraspan subfamily member 6)
- LINS1 (lines homolog 1)
- LOC220594
- MAN2B1 (mannosidase alpha class 2B member 1)
- MICALL1 (MICAL like 1)
- MIF (macrophage migration inhibitory factor)
- MLEC (malectin)
- MRPS2 (mitochondrial ribosomal protein S2)
- MTMR1 (myotubularin related protein 1)
- NALF2 (NALCN channel auxiliary factor 2)
- NOLC1 (nucleolar and coiled-body phosphoprotein 1)
- NOP14-AS1 (NOP14 antisense RNA 1)
- NUBP2 (NUBP iron-sulfur cluster assembly factor 2, cytosolic)
- OR1D2 (olfactory receptor family 1 subfamily D member 2)
- PCLAF (PCNA clamp associated factor)
- POLE2 (DNA polymerase epsilon 2, accessory subunit)
- PPP2R5D (protein phosphatase 2 regulatory subunit B'delta)
- PRB1 (proline rich protein BstNI subfamily 1)
- PRDX6 (peroxiredoxin 6)
- PSMC6 (proteasome 26S subunit, ATPase 6)
- PTGER4 (prostaglandin E receptor 4)
- PYGL (glycogen phosphorylase L)
- RAB31 (RAB31, member RAS oncogene family)
- RAI14 (retinoic acid induced 14)
- RBM6 (RNA binding motif protein 6)
- SLC25A46 (solute carrier family 25 member 46)
- SLC35F2 (solute carrier family 35 member F2)
- TACC2 (transforming acidic coiled-coil containing protein 2)
- TALDO1 (transaldolase 1)
- TJAP1 (tight junction associated protein 1)
- TSPAN4 (tetraspanin 4)
- UTP25 (UTP25 small subunit processome component)
- VAV3 (vav guanine nucleotide exchange factor 3)
- WASHC3 (WASH complex subunit 3)
- ZNF512B (zinc finger protein 512B)
- ZSCAN5A (zinc finger and SCAN domain containing 5A)
- ZSWIM1 (zinc finger SWIM-type containing 1)
- ZWINT (ZW10 interacting kinetochore protein)
